Organism: Homo sapiens
Source: Harmonizome dataset Tahoe Therapeutics Tahoe 100M Perturbation Atlas
Set type: drug perturbation
Association: gene-drug perturbation associations by differential expression of gene following drug perturbation
Measurement: gene expression by RNA-seq

Increased expression (100):
FLNA, ACTG1, EEF2, PLEC, LOC112694756, SRRM2, IGFBP3, INTS6, EIF4H, PAX8, KRT86, HLA-C, PRELID2, HSP90AA1, NDRG1, ITPR3, CLDN4, EGFR, PRRC2A, FTH1, HIVEP2, ITGA3, RAD51B, AP2M1, LAMA5,
MYEOV, PPP1R15A, GNPDA1, TMBIM6, AHNAK2, PSD3, GPRC5A, RACK1, AGO2, AEBP2, ATXN1, MPRIP, AGRN, CHST15, HSPA8, RNF213, RUNX1, SHB, LOC102724023, HMGA2, PPP1R13L, CMIP, EPHA2, UBASH3B, ADAM32,
SEMA4A, ACTN4, KIRREL1, TINAGL1, BBS9, MIDEAS, RCOR1, ABTB2, HUWE1, COL18A1, STC2, SHISA5, ACTN1, LGALS3BP, UBAP2, PLEKHA6, CAPN1, PCSK5, CMTM7, TFDP1, GPATCH2L, WWTR1, RPH3AL, VAV2, NBEAL2,
TAPBP, CFAP44, ALS2CL, SF3B1, ZMIZ1, PCBD2, N4BP2L2, RBM12B, OGDH, MANF, TBC1D8, SLC38A2, FAT1, RARA, DDX5, SGMS2, MAL2, NEDD4L, HDAC4, EEIG1, MYH15, MIPEP, SHANK2, SURF4, NCOR2

Decreased expression (100):
GAPDH, PTMA, TPT1, DCBLD2, GOLGA4, RPS6, APP, HSP90B1, ZNF292, NPM1, MKI67, MAP4, SETD5, HSPA5, TBL1XR1, SBF2, FTL, MATR3, AHNAK, TOP2A, TMSB4X, KDM3A, ASPH, PGK1, OGA,
ANLN, JMJD1C, RPS24, CALM2, RBM39, RPL32, NUCKS1, RPL19, NF1, MAP3K2, S100A10, EIF1, SETD2, TXNRD1, SEPTIN7, CDCP1, RPS2, SSH2, CTNNB1, NKTR, PATJ, ALCAM, ERRFI1, ZFAND3, PKM,
RLF, RPS8, DSG2, FNDC3B, G3BP1, ACTR3, RPL7A, TM9SF3, HNRNPU, RPL12, CANX, PUM2, RPL28, USP34, FUS, NPEPPS, LUC7L3, B2M, DHX9, P4HA1, TMSB10, MACF1, ANKRD10, RPLP2, GNAQ,
YWHAE, AP2B1, YWHAZ, H1-0, PABPC1, ASH1L, SMARCC1, GCC2, CD2AP, USP9X, FAF1, BBX, UBE2D3, LCORL, PTK2, ANKHD1, ANKRD28, KIF5B, ARID4B, PPP2CA, KMT2E, DLG1, ARHGAP5, MINDY2, RPS11

Set: Elagolix sodium_HEC-1-A
Elagolix sodium perturbation in HEC-1-A cell line (Tahoe Therapeutics)
